Pexidartinib (hydrochloride)_HOP62
Homo sapiens, Harmonizome dataset Tahoe Therapeutics Tahoe 100M Perturbation Atlas

Pexidartinib (hydrochloride) perturbation in HOP62 cell line (Tahoe Therapeutics)

Set type: drug perturbation
Association: gene-drug perturbation associations by differential expression of gene following drug perturbation
Measurement: gene expression by RNA-seq

Increased expression (100):
- SERPINE1 (serpin family E member 1)
- KCNMA1 (potassium calcium-activated channel subfamily M alpha 1)
- TRIO (trio Rho guanine nucleotide exchange factor)
- CD44 (CD44 molecule (IN blood group))
- COL5A1 (collagen type V alpha 1 chain)
- CXCL8 (C-X-C motif chemokine ligand 8)
- IGF2 (insulin like growth factor 2)
- JARID2 (jumonji and AT-rich interaction domain containing 2)
- HMGA2 (high mobility group AT-hook 2)
- LAMB3 (laminin subunit beta 3)
- DCBLD2 (discoidin, CUB and LCCL domain containing 2)
- LOX (lysyl oxidase)
- COL6A3 (collagen type VI alpha 3 chain)
- PRELID2 (PRELI domain containing 2)
- ITGA3 (integrin subunit alpha 3)
- FLNA (filamin A)
- GBE1 (1,4-alpha-glucan branching enzyme 1)
- COL6A2 (collagen type VI alpha 2 chain)
- NAV2 (neuron navigator 2)
- ERRFI1 (ERBB receptor feedback inhibitor 1)
- EFNA5 (ephrin A5)
- COL6A1 (collagen type VI alpha 1 chain)
- EXT1 (exostosin glycosyltransferase 1)
- DTNA (dystrobrevin alpha)
- BACE2 (beta-secretase 2)
- NAV1 (neuron navigator 1)
- GRB10 (growth factor receptor bound protein 10)
- ACTG1 (actin gamma 1)
- FLNB (filamin B)
- HPCAL1 (hippocalcin like 1)
- SEPTIN9 (septin 9)
- EEF2 (eukaryotic translation elongation factor 2)
- RPL37A (ribosomal protein L37a)
- NFE2L1 (NFE2 like bZIP transcription factor 1)
- ITPR3 (inositol 1,4,5-trisphosphate receptor type 3)
- TAS2R14 (taste 2 receptor member 14)
- ANKRD12 (ankyrin repeat domain 12)
- KLF7 (KLF transcription factor 7)
- PPFIBP1 (PPFIB scaffold protein 1)
- EPN2 (epsin 2)
- RPS12 (ribosomal protein S12)
- YEATS2 (YEATS domain containing 2)
- SIPA1L3 (signal induced proliferation associated 1 like 3)
- CDH13 (cadherin 13)
- RPS2 (ribosomal protein S2)
- MICAL2 (microtubule associated monooxygenase, calponin and LIM domain containing 2)
- IGF2BP2 (insulin like growth factor 2 mRNA binding protein 2)
- PLEC (plectin)
- IGF1R (insulin like growth factor 1 receptor)
- RASSF8 (Ras association domain family member 8)
- KLF6 (KLF transcription factor 6)
- MAML3 (mastermind like transcriptional coactivator 3)
- AGAP1 (ArfGAP with GTPase domain, ankyrin repeat and PH domain 1)
- PCBP3 (poly(rC) binding protein 3)
- MYO10 (myosin X)
- BHLHE40 (basic helix-loop-helix family member e40)
- LPP (LIM domain containing preferred translocation partner in lipoma)
- NDRG1 (N-myc downstream regulated 1)
- PDE10A (phosphodiesterase 10A)
- MAGI2 (membrane associated guanylate kinase, WW and PDZ domain containing 2)
- NPM1 (nucleophosmin 1)
- ITPR1 (inositol 1,4,5-trisphosphate receptor type 1)
- SDK1 (sidekick cell adhesion molecule 1)
- RPS3 (ribosomal protein S3)
- RASA3 (RAS p21 protein activator 3)
- SUPT3H (SPT3 homolog, SAGA and STAGA complex component)
- FNIP1 (folliculin interacting protein 1)
- L1CAM (L1 cell adhesion molecule)
- FMNL2 (formin like 2)
- IL1RAPL1 (interleukin 1 receptor accessory protein like 1)
- SAMD4A (sterile alpha motif domain containing 4A)
- RUNX1 (RUNX family transcription factor 1)
- UACA (uveal autoantigen with coiled-coil domains and ankyrin repeats)
- AKT3 (AKT serine/threonine kinase 3)
- RPL30 (ribosomal protein L30)
- MBD5 (methyl-CpG binding domain protein 5)
- SIPA1L1 (signal induced proliferation associated 1 like 1)
- ARHGAP22 (Rho GTPase activating protein 22)
- CD59 (CD59 molecule (CD59 blood group))
- LHFPL2 (LHFPL tetraspan subfamily member 2)
- FMN1 (formin 1)
- HIPK2 (homeodomain interacting protein kinase 2)
- SMAD3 (SMAD family member 3)
- PITPNC1 (phosphatidylinositol transfer protein cytoplasmic 1)
- ZMIZ1 (zinc finger MIZ-type containing 1)
- SBF2 (SET binding factor 2)
- SPRY4 (sprouty RTK signaling antagonist 4)
- AFF4 (ALF transcription elongation factor 4)
- SPOCK1 (SPARC (osteonectin), cwcv and kazal like domains proteoglycan 1)
- TNS1 (tensin 1)
- CEP350 (centrosomal protein 350)
- PRKCA (protein kinase C alpha)
- LOXL2 (lysyl oxidase like 2)
- MLPH (melanophilin)
- DDIT4 (DNA damage inducible transcript 4)
- PTPRM (protein tyrosine phosphatase receptor type M)
- LRRFIP1 (LRR binding FLII interacting protein 1)
- SMYD3 (SET and MYND domain containing 3)
- GDI2 (GDP dissociation inhibitor 2)
- CLIC1 (CLIC family member 1)

Decreased expression (100):
- GAPDH (glyceraldehyde-3-phosphate dehydrogenase)
- HSP90B1 (heat shock protein 90 beta family member 1)
- PTMA (prothymosin alpha)
- HSPA5 (heat shock protein family A (Hsp70) member 5)
- HSP90AB1 (heat shock protein 90 alpha family class B member 1)
- HSP90AA1 (heat shock protein 90 alpha family class A member 1)
- P4HA1 (prolyl 4-hydroxylase subunit alpha 1)
- PABPC1 (poly(A) binding protein cytoplasmic 1)
- EGR1 (early growth response 1)
- NUCKS1 (nuclear casein kinase and cyclin dependent kinase substrate 1)
- PDIA3 (protein disulfide isomerase family A member 3)
- RPS6 (ribosomal protein S6)
- FOSB (FosB proto-oncogene, AP-1 transcription factor subunit)
- CALM1 (calmodulin 1)
- AHNAK (AHNAK nucleoprotein)
- IER3 (immediate early response 3)
- MAP1B (microtubule associated protein 1B)
- P4HB (prolyl 4-hydroxylase subunit beta)
- TIMP1 (TIMP metallopeptidase inhibitor 1)
- UBC (ubiquitin C)
- SPARC (secreted protein acidic and cysteine rich)
- USP3 (ubiquitin specific peptidase 3)
- SETD5 (SET domain containing 5)
- FTL (ferritin light chain)
- ASPH (aspartate beta-hydroxylase)
- FN1 (fibronectin 1)
- CANX (calnexin)
- S100A10 (S100 calcium binding protein A10)
- TOP2A (DNA topoisomerase II alpha)
- PHLDA1 (pleckstrin homology like domain family A member 1)
- TPT1 (tumor protein, translationally-controlled 1)
- SYAP1 (synapse associated protein 1)
- CLIC4 (CLIC family member 4)
- RAB1A (RAB1A, member RAS oncogene family)
- ERO1A (endoplasmic reticulum oxidoreductase 1 alpha)
- GPRC5A (G protein-coupled receptor class C group 5 member A)
- HILPDA (hypoxia inducible lipid droplet associated)
- TXNRD1 (thioredoxin reductase 1)
- RLF (RLF zinc finger)
- VDAC1 (voltage dependent anion channel 1)
- MT2A (metallothionein 2A)
- PDIA4 (protein disulfide isomerase family A member 4)
- PDIA6 (protein disulfide isomerase family A member 6)
- DST (dystonin)
- YBX1 (Y-box binding protein 1)
- BTG1 (BTG anti-proliferation factor 1)
- CENPF (centromere protein F)
- ELL2 (elongation factor for RNA polymerase II 2)
- ENPP1 (ectonucleotide pyrophosphatase/phosphodiesterase 1)
- MCL1 (MCL1 apoptosis regulator, BCL2 family member)
- RBPJ (recombination signal binding protein for immunoglobulin kappa J region)
- TFRC (transferrin receptor)
- MAP1LC3B (microtubule associated protein 1 light chain 3 beta)
- RPL8 (ribosomal protein L8)
- BCAT1 (branched chain amino acid transaminase 1)
- TPI1 (triosephosphate isomerase 1)
- ASTN2 (astrotactin 2)
- KPNB1 (karyopherin subunit beta 1)
- G0S2 (G0/G1 switch 2)
- RTN4 (reticulon 4)
- PKM (pyruvate kinase M1/2)
- APLP2 (amyloid beta precursor like protein 2)
- TXNIP (thioredoxin interacting protein)
- RYBP (RING1 and YY1 binding protein)
- QKI (QKI, KH domain containing RNA binding)
- RPLP0 (ribosomal protein lateral stalk subunit P0)
- ADM (adrenomedullin)
- EIF4A1 (eukaryotic translation initiation factor 4A1)
- CCNI (cyclin I)
- DEK (DEK proto-oncogene)
- COL1A1 (collagen type I alpha 1 chain)
- JUN (Jun proto-oncogene, AP-1 transcription factor subunit)
- SLC5A3 (solute carrier family 5 member 3)
- MARCKS (myristoylated alanine rich protein kinase C substrate)
- TPM4 (tropomyosin 4)
- NAMPT (nicotinamide phosphoribosyltransferase)
- WSB1 (WD repeat and SOCS box containing 1)
- ADAM9 (ADAM metallopeptidase domain 9)
- CALM2 (calmodulin 2)
- UGCG (UDP-glucose ceramide glucosyltransferase)
- CDCP1 (CUB domain containing protein 1)
- STC1 (stanniocalcin 1)
- FAM162A (family with sequence similarity 162 member A)
- SLC2A3 (solute carrier family 2 member 3)
- POTEF (POTE ankyrin domain family member F)
- RBM39 (RNA binding motif protein 39)
- CCND1 (cyclin D1)
- LMNA (lamin A/C)
- ASH1L (ASH1 like histone lysine methyltransferase)
- GOLGB1 (golgin B1)
- ACTR2 (actin related protein 2)
- B2M (beta-2-microglobulin)
- KIF14 (kinesin family member 14)
- MT1X (metallothionein 1X)
- RICTOR (RPTOR independent companion of MTOR complex 2)
- TUBA1B (tubulin alpha 1b)
- H3-3B (H3.3 histone B)
- ACBD3 (acyl-CoA binding domain containing 3)
- VAPA (VAMP associated protein A)
- XPO1 (exportin 1)
